# Evaluation detection fusion information gene, PMC6070977 (Table1)

Organism: Homo sapiens
Source: Enrichr library Table Mining of CRISPR Studies
Set type: hits from tables of published CRISPR screens

Genes (12):
CCDC6 CD74 EML4 EZR GOPC HPRT1 KIF5B LRIG3 ROS1 SDC4 SLC34A2 TPM3

Study: PMC6070977
